Gene list: BRD-A10188456_DEXAMETHASONE_HCC515_24.0_h_10.0_um
Species: Homo sapiens
Database: Harmonizome dataset LINCS L1000 CMAP Signatures of Differentially Expressed Genes for Small Molecules
Set type: small molecule perturbation
Association: gene-small molecule associations by differential expression of gene following small molecule perturbation
Measurement: gene expression by L1000 assay

Increased expression (90):
SIK1, GLUL, PER1, AREG, EHF, SAT1, CA2, CFLAR, 1060P11.3, KLF6, CITED2, RAB4A, MUC1, SLC2A3, RAB25, STK26, TSC22D3, ZFAND5, TNIP1, GADD45B, TBXA2R, CFB, ZFP36, CD55, LTF,
MME, POLR1D, ISG20L2, S100A8, ASS1, PRR15L, FHL1, HBB, BTG2, S100A9, ASAH1, IFITM3, MAOA, CXCL3, GALNT14, SCNN1A, NFIL3, SPRY1, RHOB, SFTPB, MPO, CXCL2, CCND2, KLF9, IGHM,
NAMPT, SOD2, PLBD1, SERPINA1, DDIT4, ZBTB16, CHST15, DUSP1, RETREG1, C5AR1, PDLIM1, PDZK1IP1, HACD1, CCL20, SLC5A6, CTSD, SRD5A1, SMARCD2, IFITM2, ATP11B, PKP2, SPOCK2, NFKBIA, SLCO4A1, BIRC3,
CYB5A, FKBP5, JUP, PGC, DMBT1, CSTA, TXNIP, MYC, PGGHG, FPR1, TNFAIP3, TOB1, TYMP, IFITM1, CEBPD

Decreased expression (109):
ALDH1A1, ANXA1, APOBEC3B, ARL4C, ASF1B, ASPM, AXL, BAMBI, BCAT1, BUB1, CADM1, CAST, CCL2, CCN1, CDH2, CEACAM5, CENPA, CENPF, CLEC2B, COL15A1, COL4A1, COL4A2, COL5A1, COLEC12, CSRP1,
DAB2, DKK3, DNM1, DST, EPHB2, ETV5, FADS1, FBN1, FHL2, FLRT2, FOSL1, GAP43, GATM, GLIPR1, GNG11, GOLGA8H, HES1, HJURP, HOXB2, IER3, KIF2C, KRT15, LAMA4, LGALS1, LMO2,
LYPD1, MACF1, MAP1B, MARCKS, MATN2, MDFIC, MDK, MGLL, MID1, MKI67, MLLT11, MYBL1, NDRG4, NPAS2, NPY1R, NTRK2, NTS, NUDCD3, PALLD, PBX1, PBX3, PDGFA, PLAT, PLAU, PLK1,
PLXNC1, PMEPA1, PMP22, PSRC1, PTN, RBP1, RNASE1, RND3, SEL1L3, SERPINE2, SLC20A1, SLC7A11, SMAD3, SMC1A, SOX9, SPDEF, SPINK2, SPOCK1, SQSTM1, SYNJ2, TBX3, TCF4, TCN1, TFF3, TGFBI,
TNC, TOP2A, TPM1, TUBB2B, TUBB3, TUBB6, WNT5A, YTHDF1, ZCCHC24
